Gene list: CATSPER3
Species: Homo sapiens
Database: Harmonizome dataset LINCS L1000 CMAP CRISPR Knockout Consensus Signatures
Description: cation channel, sperm associated 3.  (NCBI Entrez Gene Database, 347732)
Link: https://ncbi.nlm.nih.gov/gene/347732
Set type: gene perturbation
Association: gene-gene associations by differential expression of gene A following perturbation of gene B
Measurement: gene expression by L1000 assay

Increased expression (249):
HSPB1, KRT14, SSBP2, XIC, SERPINB2, CRABP2, AQP3, CXCL14, CA12, FABP5, CXCL1, GJA1, AKR1B10, KRT15, KRT5, PEG10, FCGBP, HMGCS1, NES, C1QA, SPRR1B, KRT17, CD69, SCGB2A2, LYPD3,
SPINK5, TUBB2B, KRT13, PI3, KRT16, KRT6A, IFI44L, PLAT, PDGFD, IGLL1, TRIM29, LAMB1, GBP1, LAMA4, COG7, PLK2, C1QB, TPBG, KRT6B, P3H2, LGALS3BP, S100A2, FGFBP1, CALML3, EDNRB,
JCHAIN, MIA, MALL, SFN, S100A7, NID1, FSTL1, PNMA2, HSPA2, AUTS2, MEN1, SPRR2B, TUBB2A, CLEC2B, CXCL8, TRIP6, SPRR1A, PDZK1IP1, SLC16A1, CRYAB, BST2, IGFBP4, FBN2, SLAMF1, NETO2,
OLFML2A, LAMC1, SFRP1, PIP, ARHGDIB, RCAN1, TMEM45A, RND3, HSPA1A, MEIS2, AKAP12, SRGN, JMJD6, PLS3, EFNA5, CX3CL1, PTPRZ1, UXT, SERPINB5, TNC, PRAME, ADGRL2, ZFHX4, TLE4, RBPMS,
ID3, GCNT3, STAB1, IFI44, CDH5, IFI27, PNISR, RNF167, EFEMP1, PLXDC1, GOLGA8H, CSRP2, GATM, NEFM, TCN1, TENM3, HSPA9, SERPINB4, LY6D, CEACAM1, AIM2, HOPX, RGS5, CASP7, PMP22,
ID4, EGR1, CCN2, KCNJ2, TGM1, RHOBTB3, TSPAN3, KRT1, SPRY2, CCNA2, IFITM2, PCOLCE2, BBOX1, MAGEA3, IFIT3, TBC1D4, CLCA2, SPTLC2, DUSP5, CRCT1, SULT1C2, TFAP2C, EDN3, PITX3, GPRC5A,
CD40, SUPV3L1, SPRED2, HEY1, IFITM3, RTN2, RCBTB2, RHCG, SYNM, COLEC12, POU2AF1, FLT1, NAV2, PCOLCE, FMO1, SHOX2, IVL, SPRY4, HSPB8, MTUS1, TRAF3IP2, IGSF3, CD74, GPM6B, HLA-DRB1,
IL2RG, MATN2, GBP2, ABCC3, CTSG, MEOX2, FABP4, HOXB7, DLK1, PLVAP, DSG3, CNN3, COCH, IL36G, LIMA1, DUSP1, EPB41L3, GABRE, ZEB1, LOXL2, DSG1, SERPINH1, PCDH9, DHRS11, C1S,
DSC2, VWF, KLF9, SERPINB3, RFTN1, MCAM, CA2, KAZN, SMAD3, DCHS1, RELB, SPRY1, KANK2, ZNF750, LHFPL6, CHST11, MX1, RGS1, GSTA4, HS2ST1, OASL, DENND5A, TNIK, SLC39A8, CD320,
KLK10, ABCG2, SELE, DST, TRIB2, CD248, S100A9, PGF, SASH1, MID1, COL6A3, DLD, SYNPO, ROBO1, COL3A1, ANK2, PPARG, DDR2, HSP90AA1, SDC3, JAM3, TYMS, YBX3, CTSC

Decreased expression (250):
RPS4Y1, ADO, MICAL2, ZBTB18, STEAP1, COQ8A, EPCAM, CST3, ENPP1, ASRGL1, ST18, PID1, KDM5D, HERPUD1, FIS1, RAMP1, ASPN, TXNDC9, EIF1AY, SERPINA3, RGS10, KRT19, SNAP25, CCK, SLC17A7,
AKR1C3, AHSG, CCR2, NRGN, LTBP1, SERPINA1, COL11A1, SERPINF1, VCAN, MSLN, ADAM28, PLN, C4BPA, PRKCB, APOA2, COL10A1, CYBA, THYN1, EHHADH, HP, PPP3CA, SLC38A2, MSMB, ARID4A, STEAP3,
CPVL, PDP1, SULF1, IDH2, COMMD8, WDR7, PCP4, F5, MNAT1, FKBP1B, CDS1, APOA1, LST1, GALNT3, ST14, ESRP1, LGALS3, GCHFR, DPYSL3, SLC30A1, KRCC1, GSTO1, CRYM, CUX2, HS3ST1,
RMI1, BIK, CRIP2, GLOD4, RPRD1A, COMP, SFRP4, SORD, ESR1, SLC19A2, CPB2, ACYP2, CHN2, SORL1, CD99, NFE2, APLP2, ANKRD46, IL1R1, TMSB15A, ASGR2, TMEM70, AGT, RAP1GAP2, SLC1A1,
MANSC1, RPA3, ZNF124, NDP, TMEM14B, ABHD10, POLR2D, H2AZ2, MS4A6A, SPTSSA, EPHA4, SPINK1, LRRC15, NAGK, INSIG1, SYN1, KCNS3, G3BP2, PDGFC, DNAJC6, EXOSC4, PPP1CB, SLC26A2, AKR1C2, SV2B,
ABCC4, RBX1, ADAP1, ANXA4, AKAP7, MYBL1, CLGN, NPTXR, EEF1A2, RDH11, WFDC2, SERINC5, CD9, PHACTR2, SLC15A2, TNNC1, PAH, SPON1, GLUL, PHF20, SLC44A4, ENC1, RLIG1, ITGAE, CES1,
ANKRD49, SHROOM2, HSD11B1, HEBP2, APOB, CD1C, MT1F, ERBB4, FGL2, PDLIM3, CBFA2T3, LPXN, ABHD2, AKR1C1, GRHL2, HAL, MARCHF1, PAGE4, LYN, ALDH2, SELENOW, PLAAT1, GGH, STARD7, SHTN1,
CD1E, TM6SF1, HS3ST2, DSE, ASCL1, NAXD, GCA, LGR5, SH3GL3, LEFTY1, NT5E, MAD2L1, CDCP1, PLPPR1, DCXR, AQP9, SOX17, TIMM8B, TMBIM1, SLC35A3, SFTPA2, DHRS7B, FXYD6, SH3YL1, POP7,
TFF3, STX7, MARCO, GSTM3, GPX1, ASGR1, MAP7, DPT, CEP57, TTR, NTM, NIF3L1, NME5, ST6GAL1, PPP3CB, NDUFB7, FKBP14, PFDN5, TMT1A, TNNT1, FECH, NCAPD3, SIM2, MPO, ORM1,
BTG2, SLC27A5, SDS, DHCR24, RSL24D1, GADD45G, COXFA4, SCAND1, CTSK, MYCL, TSPYL5, UNC50, CLEC7A, TMEM158, CD302, TOB1, FRY, C6, CALM3, KIAA0513, NPY1R, NUAK1, SLC20A1, TCEAL1, EEF1E1
